Organism: Homo sapiens
Source: Harmonizome dataset Tahoe Therapeutics Tahoe 100M Perturbation Atlas
Set type: drug perturbation
Association: gene-drug perturbation associations by differential expression of gene following drug perturbation
Measurement: gene expression by RNA-seq

Increased expression (100):
VIM, RPL4, EIF4H, HNRNPA1, TMSB4X, PPIG, COL4A5, SOX4, RPL23, SRRM2, RPS12, FGFR2, RPS17, EGFR, RPS14, KAZN, KLHDC10, ITGA2, RBM39, RPS18, ATRNL1, PABPC1, NR2F1, IMMP2L, ENO1,
RPRD2, HIPK2, HNRNPDL, ERBB4, RBM25, FHIT, EIF1, ADGRA3, GANAB, RASA2, RPLP1, YWHAE, KPNB1, AGO2, SRSF11, PRRC2A, WWOX, YY1, CNN3, AP3D1, NACA, AP1S3, ATXN10, DOT1L, TTC17,
BCOR, IL17RD, CLPTM1, RPL32, NFE2L1, RAB6A, HMGN2, PSMD2, COXFA4L2, XRCC5, DCTN4, DCAF6, AKAP12, EEF2, HOXC10, SMIM44, XRCC6, TNFAIP3, PCDH7, BLTP1, MAN1A2, EIF2AK2, MYO9A, IL13RA1, PCDHB11,
CALR, EPHB2, EPC2, DDB2, RFC3, CBX3, PTPRS, PELP1, NCOA3, CFAP44, AKR1C2, NRBP1, BIN3, TRIM56, PRTG, NIN, MINK1, METTL14, HSP90AB1, ANKIB1, EEF1B2, DCAF5, UBA1, CNBP, PBRM1

Decreased expression (100):
- PRKG1 (protein kinase cGMP-dependent 1)
- GAPDH (glyceraldehyde-3-phosphate dehydrogenase)
- SEPTIN11 (septin 11)
- B3GALT1 (beta-1,3-galactosyltransferase 1)
- TRIO (trio Rho guanine nucleotide exchange factor)
- KMT2E (lysine methyltransferase 2E (inactive))
- ZEB1 (zinc finger E-box binding homeobox 1)
- HNRNPU (heterogeneous nuclear ribonucleoprotein U)
- NFIB (nuclear factor I B)
- PARD3 (par-3 family cell polarity regulator)
- HNRNPA2B1 (heterogeneous nuclear ribonucleoprotein A2/B1)
- MKLN1 (muskelin 1)
- USP3 (ubiquitin specific peptidase 3)
- HMGA2 (high mobility group AT-hook 2)
- PEG10 (paternally expressed 10)
- ARID1B (AT-rich interaction domain 1B)
- ERBIN (erbb2 interacting protein)
- ZNF292 (zinc finger protein 292)
- BMPR1A (bone morphogenetic protein receptor type 1A)
- RAB7A (RAB7A, member RAS oncogene family)
- UBR5 (ubiquitin protein ligase E3 component n-recognin 5)
- TEAD1 (TEA domain transcription factor 1)
- FXR1 (FMR1 autosomal homolog 1)
- HSP90B1 (heat shock protein 90 beta family member 1)
- FGFR1 (fibroblast growth factor receptor 1)
- TBL1XR1 (TBL1X/Y related 1)
- USP9X (ubiquitin specific peptidase 9 X-linked)
- TRA2A (transformer 2 alpha homolog)
- ANKRD17 (ankyrin repeat domain 17)
- IGF2 (insulin like growth factor 2)
- SPAG9 (sperm associated antigen 9)
- MEIS2 (Meis homeobox 2)
- COL1A2 (collagen type I alpha 2 chain)
- GBE1 (1,4-alpha-glucan branching enzyme 1)
- PDE4B (phosphodiesterase 4B)
- EIF4G2 (eukaryotic translation initiation factor 4 gamma 2)
- JMJD1C (jumonji domain containing 1C)
- SBF2 (SET binding factor 2)
- EPB41L2 (erythrocyte membrane protein band 4.1 like 2)
- PHIP (PHIP subunit of CUL4-Ring ligase complex)
- QKI (QKI, KH domain containing RNA binding)
- FBXO11 (F-box protein 11)
- CNOT1 (CCR4-NOT transcription complex subunit 1)
- SSBP2 (single stranded DNA binding protein 2)
- VEGFA (vascular endothelial growth factor A)
- CTBP2 (C-terminal binding protein 2)
- KIF13A (kinesin family member 13A)
- NBAS (NBAS subunit of NRZ tethering complex)
- UTRN (utrophin)
- TSC22D1 (TSC22 domain family member 1)
- NFAT5 (nuclear factor of activated T cells 5)
- ACSL3 (acyl-CoA synthetase long chain family member 3)
- CERT1 (ceramide transporter 1)
- RBPJ (recombination signal binding protein for immunoglobulin kappa J region)
- DYRK1A (dual specificity tyrosine phosphorylation regulated kinase 1A)
- ARID2 (AT-rich interaction domain 2)
- ITGB1 (integrin subunit beta 1)
- CENPF (centromere protein F)
- AFF4 (ALF transcription elongation factor 4)
- HMGA1 (high mobility group AT-hook 1)
- PGK1 (phosphoglycerate kinase 1)
- CDK19 (cyclin dependent kinase 19)
- PDIA6 (protein disulfide isomerase family A member 6)
- RLF (RLF zinc finger)
- PHF3 (PHD finger protein 3)
- IER3 (immediate early response 3)
- RYBP (RING1 and YY1 binding protein)
- TSC22D2 (TSC22 domain family member 2)
- ENAH (ENAH actin regulator)
- GMDS (GDP-mannose 4,6-dehydratase)
- ANKHD1 (ankyrin repeat and KH domain containing 1)
- ACSL4 (acyl-CoA synthetase long chain family member 4)
- USP24 (ubiquitin specific peptidase 24)
- EZH2 (enhancer of zeste 2 polycomb repressive complex 2 subunit)
- KIF11 (kinesin family member 11)
- ZFR (zinc finger RNA binding protein)
- ASCC3 (activating signal cointegrator 1 complex subunit 3)
- PAN3 (poly(A) specific ribonuclease subunit PAN3)
- HBP1 (HMG-box transcription factor 1)
- TPK1 (thiamin pyrophosphokinase 1)
- HIVEP2 (HIVEP zinc finger 2)
- NDRG1 (N-myc downstream regulated 1)
- BTBD3 (BTB domain containing 3)
- CMSS1 (cms1 ribosomal small subunit homolog)
- AP3B1 (adaptor related protein complex 3 subunit beta 1)
- BNIP3L (BCL2 interacting protein 3 like)
- TAOK1 (TAO kinase 1)
- SNX9 (sorting nexin 9)
- RHEB (Ras homolog, mTORC1 binding)
- TAF15 (TATA-box binding protein associated factor 15)
- MARCHF7 (membrane associated ring-CH-type finger 7)
- NIPBL (NIPBL cohesin loading factor)
- DLG1 (discs large MAGUK scaffold protein 1)
- BTAF1 (B-TFIID TATA-box binding protein associated factor 1)
- G2E3 (G2/M-phase specific E3 ubiquitin protein ligase)
- AGAP1 (ArfGAP with GTPase domain, ankyrin repeat and PH domain 1)
- CECR2 (CECR2 histone acetyl-lysine reader)
- XPO1 (exportin 1)
- SCD (stearoyl-CoA desaturase)
- SND1 (staphylococcal nuclease and tudor domain containing 1)

Set: Nafamostat (mesylate)_AN3 CA
Nafamostat (mesylate) perturbation in AN3 CA cell line (Tahoe Therapeutics)
